Silenced gene: DHX57
Species: Homo sapiens
Database: CM4AI KOLF21J CRISPRi Gene Perturbation Atlas, Harmonizome

Up-regulated genes (255):
HEPHL1, CD226, ZP1, CCDC197, TMEM275, ANP32B, ZC3H11D, DIRAS2, RBM20, FETUB, KCNJ8, C5orf47, LEKR1, SLC13A5, SERINC4, SHISA3, C2CD4B, ALDH1A1, TOMM20L, ERAP2, BTBD19, HLA-B, BNIP2, HSPA1L, CFAP184,
ADAMTS8, H2BC1, CAPSL, PLB1, ACTL8, MSGN1, VTN, PPP1R3G, NGB, XCL1, OR14K1, PRR15L, PCDHB12, TMEFF1, HCRTR2, GPR83, ADRB3, JPT1, COX8C, ODAM, CCL17, TGM1, PTPN20, CACNA2D4, RAB40A,
LOC124903317, LHX6, ST8SIA4, ADH1A, GFAP, ITGAD, GPX2, PRMT7, MS4A4A, FMO3, SLC16A11, H3C12, VWC2L, RGS4, CST11, ITGAX, GREM1, PGAM4, C18orf63, HK3, C15orf62, ARSF, TMEM150A, DDX28, ADAM7,
RNF5, HES4, PRSS33, TEKT5, MSC, SRPK2, ADORA3, MPP4, HSBP1L1, TRPM5, TFPI, CDCA7L, PCDHGA12, BCAP29, CNTN6, TFF3, FHDC1, PRSS41, PPP1R12A, MAF1, AREL1, PCOLCE, CCER2, EML3, SAXO5,
TPSD1, IL18R1, NT5C1B, TMPRSS11F, ACP4, ZNRF4, CST4, PCDHGB6, CEBPE, ADIPOR2, GZMM, ZMYND10, ALKBH2, MUC22, CH25H, SLC9A2, ITGBL1, MEP1B, KLK5, GGN, CX3CL1, MYMK, MON1A, SPEF1, TEX48,
EVI2A, MEPE, CRB1, MYL3, TM4SF20, WNT9B, CHRNA1, EPB42, SRC, ATP1A4, P2RY2, CSF1R, BCL2A1, NDST4, CITED2, RPS4X, PPP1R14D, KRTCAP3, CARD9, FOXI2, AGAP2, DIO2, H1-6, PI3, SGCA,
SDC4, NADK, GAD1, SPDEF, MIEF1, ITIH6, SFTPD, CABCOCO1, CYP2C19, LAPTM5, DRD2, LY96, KLHDC1, UROD, SMIM31, OTOP1, GPR150, OR2AG2, UTS2, FAM186A, SAR1A, TAS2R13, ANTKMT, SSTR1, WNT16,
ZNF556, KIF12, C11orf86, PRR11, SEMA5A, COL15A1, CTAGE4, FXYD3, ACTA1, DDX43, C11orf87, CPNE6, GGA1, SMARCA2, ARHGAP40, CDC20B, GHRH, PRMT2IP, AMIGO1, TXNDC8, COL20A1, WFDC13, HCK, GPR78, FAM90A1,
TXNDC5, LORICRIN, PNPLA1, PDCL2, MBD1, GPR179, ANKRD29, ARL2, PTDSS1, ZNF503, LOC124903233, MPZL1, SOAT2, CELA3B, DGCR6, LBX2, TMPRSS4, H2BW1, CYBB, TMEM45B, LIN7C, CSNK2A3, TBC1D10C, PRPH, DISP2,
LRRC10B, PHOSPHO1, ZMAT5, DEFB123, CSAG2, TRIM73, RBMXL2, LYL1, CAMK2B, CLDN5, AEBP2, NDRG1, RNF144A, UBE2L5, SLC28A3, SERPINB2, FOXJ1, SLC5A2, SHC1, TBX10, GYPB, PAX2, SMPD1, FXYD2, CGB7,
CYP4B1, MTG1, SUSD2, CRACDL, IMPG2
